Organism: Homo sapiens
Source: CM4AI KOLF21J CRISPRi Gene Perturbation Atlas, Harmonizome

Up-regulated genes (237):
ABHD14A, ABTB1, ACE, ADAT3, AHRR, ALG1L2, ANKRD31, ANKRD40CL, ANKRD53, ANKRD62, AOX1, APBA1, ARHGAP15, ASIP, ATP10B, ATP6V1C2, AVIL, AZIN2, B3GNT4, B3GNT9, BCAS1, BIK, BMP4, BNIPL, BTK,
C10orf95, C19orf47, C1orf167, C1orf202, C1QTNF9, C8orf48, CABLES2, CACNG4, CAMK2N2, CCDC68, CDKL2, CFAP99, CHST2, CNBD1, CNKSR1, COG1, COLGALT2, CPNE5, CPTP, CRIP1, CRLF2, CUX1, CYP46A1, DAAM2, DAP,
DAPL1, DDIT4L, DDX60L, DPPA5, DRICH1, DUS1L, EBF4, EEF2K, EFNA3, EGFL6, EGFLAM, EGR1, EHF, EPAS1, ETV3L, EVA1B, EXOC3L1, FAAH, FBLN5, FILIP1, FKBP14, FKBP2, FKBPL, FLT3, FOS,
FOXO4, FTCD, GABRA2, GDPD3, GGCT, GLIPR1L1, GNA15, GOLGA6L9, GPC1, GPR3, GSG1L, GSTM3, H1-6, H2AC17, H2AC7, H2AC8, H2BC17, H4C16, H4C9, HAS2, HGD, HMG20A, HSF4, HSPB2, HTR2B,
IGDCC3, IGSF10, IGSF6, IL11, IL32, IMPA1, IQCC, IRF4, KAT8, KCNAB1, KCNJ8, KLC3, KLHL27, KLHL34, KLK13, KPNA7, LIMS2, LINC02798, LIPE, LIPI, LMNTD1, LRATD1, LRP2, LRRC56, LRRC66,
LTB, LYST, MACROH2A1, MAFK, MARCHF9, MAT1A, MCMDC2, ME3, MGAT4A, MID2, MIGA2, MKRN1, MUS81, MYO3B, NALCN, NAT16, NFKB2, NHLRC3, NINJ2, NLRP2, NME9, NPIPB11, NUDT19, NUDT8, NYNRIN,
OPRD1, OXCT2, PHYHD1, PLEKHD1, PLK5, PNPLA3, POU3F4, PPM1G, PPP2R3B, PRDM6, PYM1, R3HCC1, RABGGTA, RAP1GAP, RASEF, RBP7, REXO4, RFX5, RGN, RGS22, RHBDL1, RNF187, RPL13A, RRAGA, RXRB,
SART3, SATL1, SAXO4, SCN4B, SCUBE1, SEC14L5, SEL1L2, SERP2, SERPINB1, SGMS2, SIAE, SKIDA1, SLC17A7, SLC2A4, SLC47A2, SLC5A5, SLC60A1, SMDT1, SNRPB2, SNX21, SORBS3, SP140, SPATA2L, SPEF1, SPEM1,
SPINDOC, SPINK2, SPMIP2, STAU1, SUFU, SUN2, TAOK3, TAP1, TESK2, THAP8, TMEM191C, TMEM229A, TMEM240, TP53TG5, TRIB3, TRIM8, TRPM2, TRPV4, TSPAN18, TSPOAP1, TSSK3, TUBA4B, TXLNB, UPK2, UPK3BL1,
WNT3, WNT5A, WRNIP1, YPEL2, YTHDF3, YY2, ZBTB22, ZFP42, ZNF497, ZNF510, ZNF71, ZSCAN31

Silenced gene: ZC3H8
